Gene set: Berberine (chloride hydrate)_A-427
Species: Homo sapiens
Database: Harmonizome dataset Tahoe Therapeutics Tahoe 100M Perturbation Atlas
Description: Berberine (chloride hydrate) perturbation in A-427 cell line (Tahoe Therapeutics)
Set type: drug perturbation
Association: gene-drug perturbation associations by differential expression of gene following drug perturbation
Measurement: gene expression by RNA-seq

Increased expression (100):
- HMGA2 (high mobility group AT-hook 2)
- INTS6 (integrator complex subunit 6)
- HSP90AB1 (heat shock protein 90 alpha family class B member 1)
- NPM1 (nucleophosmin 1)
- HSP90B1 (heat shock protein 90 beta family member 1)
- NAP1L1 (nucleosome assembly protein 1 like 1)
- HSP90AA1 (heat shock protein 90 alpha family class A member 1)
- ZSWIM6 (zinc finger SWIM-type containing 6)
- DENND5A (DENN domain containing 5A)
- MYL6 (myosin light chain 6)
- HNRNPH1 (heterogeneous nuclear ribonucleoprotein H1)
- ZNF638 (zinc finger protein 638)
- HIVEP2 (HIVEP zinc finger 2)
- NFAT5 (nuclear factor of activated T cells 5)
- PPP6R3 (protein phosphatase 6 regulatory subunit 3)
- HNRNPU (heterogeneous nuclear ribonucleoprotein U)
- DNAJA1 (DnaJ heat shock protein family (Hsp40) member A1)
- ADIPOR2 (adiponectin receptor 2)
- CANX (calnexin)
- HNRNPA2B1 (heterogeneous nuclear ribonucleoprotein A2/B1)
- PIK3R3 (phosphoinositide-3-kinase regulatory subunit 3)
- AHRR (aryl hydrocarbon receptor repressor)
- NRDC (nardilysin convertase)
- DNAJC5 (DnaJ heat shock protein family (Hsp40) member C5)
- PDLIM5 (PDZ and LIM domain 5)
- KMT2E (lysine methyltransferase 2E (inactive))
- SEMA3C (semaphorin 3C)
- FBXL17 (F-box and leucine rich repeat protein 17)
- MTHFD2L (methylenetetrahydrofolate dehydrogenase (NADP+ dependent) 2 like)
- RPS12 (ribosomal protein S12)
- DSCAM (DS cell adhesion molecule)
- UBR4 (ubiquitin protein ligase E3 component n-recognin 4)
- EGLN3 (egl-9 family hypoxia inducible factor 3)
- TBCA (tubulin folding cofactor A)
- NALF1 (NALCN channel auxiliary factor 1)
- RAPGEF6 (Rap guanine nucleotide exchange factor 6)
- SMC6 (structural maintenance of chromosomes 6)
- DNAH14 (dynein axonemal heavy chain 14)
- ASPH (aspartate beta-hydroxylase)
- FXR1 (FMR1 autosomal homolog 1)
- VPS8 (VPS8 subunit of CORVET complex)
- INTS4 (integrator complex subunit 4)
- LRRC23 (leucine rich repeat containing 23)
- DUSP16 (dual specificity phosphatase 16)
- ALS2 (alsin Rho guanine nucleotide exchange factor ALS2)
- SERTAD2 (SERTA domain containing 2)
- DCAF8 (DDB1 and CUL4 associated factor 8)
- CLPTM1L (CLPTM1 like)
- MMS22L (MMS22 like, DNA repair protein)
- HSPH1 (heat shock protein family H (Hsp110) member 1)
- CREM (cAMP responsive element modulator)
- BCHE (butyrylcholinesterase)
- APLP2 (amyloid beta precursor like protein 2)
- KIF21A (kinesin family member 21A)
- TAF1 (TATA-box binding protein associated factor 1)
- BIRC3 (baculoviral IAP repeat containing 3)
- PPME1 (protein phosphatase methylesterase 1)
- YBX3 (Y-box binding protein 3)
- LRCH3 (leucine rich repeats and calponin homology domain containing 3)
- HOMER1 (homer scaffold protein 1)
- GBE1 (1,4-alpha-glucan branching enzyme 1)
- MCF2L (MCF.2 cell line derived transforming sequence like)
- SFPQ (splicing factor proline and glutamine rich)
- RYK (receptor like tyrosine kinase)
- EXT1 (exostosin glycosyltransferase 1)
- TTC3 (tetratricopeptide repeat domain 3)
- ERO1B (endoplasmic reticulum oxidoreductase 1 beta)
- AEBP2 (AE binding protein 2)
- PLOD2 (procollagen-lysine,2-oxoglutarate 5-dioxygenase 2)
- TRAPPC8 (trafficking protein particle complex subunit 8)
- IGF2BP2 (insulin like growth factor 2 mRNA binding protein 2)
- RIMS2 (regulating synaptic membrane exocytosis 2)
- PTPRD (protein tyrosine phosphatase receptor type D)
- CSRNP2 (cysteine and serine rich nuclear protein 2)
- FGFR1 (fibroblast growth factor receptor 1)
- RPL37A (ribosomal protein L37a)
- ANKRD13C (ankyrin repeat domain 13C)
- PTPRM (protein tyrosine phosphatase receptor type M)
- RPL31 (ribosomal protein L31)
- ROCK2 (Rho associated coiled-coil containing protein kinase 2)
- LGALS12 (galectin 12)
- LUC7L3 (LUC7 like 3 pre-mRNA splicing factor)
- KANSL1L (KAT8 regulatory NSL complex subunit 1 like)
- CFAP44 (cilia and flagella associated protein 44)
- NIPBL (NIPBL cohesin loading factor)
- TFPI (tissue factor pathway inhibitor)
- RCOR1 (REST corepressor 1)
- UMAD1 (UBAP1-MVB12-associated (UMA) domain containing 1)
- HERC4 (HECT and RLD domain containing E3 ubiquitin protein ligase 4)
- ANKS1B (ankyrin repeat and sterile alpha motif domain containing 1B)
- FLNB (filamin B)
- SAMD4A (sterile alpha motif domain containing 4A)
- RPS6 (ribosomal protein S6)
- CTNNA1 (catenin alpha 1)
- CFAP70 (cilia and flagella associated protein 70)
- SRSF5 (serine and arginine rich splicing factor 5)
- PPP1R15A (protein phosphatase 1 regulatory subunit 15A)
- GOLGB1 (golgin B1)
- NAALADL2 (N-acetylated alpha-linked acidic dipeptidase like 2)
- NRXN3 (neurexin 3)

Decreased expression (100):
- GAPDH (glyceraldehyde-3-phosphate dehydrogenase)
- VIM (vimentin)
- NLGN1 (neuroligin 1)
- SEMA3A (semaphorin 3A)
- ALDH1A1 (aldehyde dehydrogenase 1 family member A1)
- ROBO2 (roundabout guidance receptor 2)
- TMSB10 (thymosin beta 10)
- SERPINB2 (serpin family B member 2)
- MMP12 (matrix metallopeptidase 12)
- ACTG1 (actin gamma 1)
- MKI67 (marker of proliferation Ki-67)
- SCD (stearoyl-CoA desaturase)
- TMEM123 (transmembrane protein 123)
- ATP5F1B (ATP synthase F1 subunit beta)
- ERBB4 (erb-b2 receptor tyrosine kinase 4)
- LRRTM4 (leucine rich repeat transmembrane neuronal 4)
- CELF2 (CUGBP Elav-like family member 2)
- PHLDA1 (pleckstrin homology like domain family A member 1)
- CCN2 (cellular communication network factor 2)
- STARD4 (StAR related lipid transfer domain containing 4)
- USP34 (ubiquitin specific peptidase 34)
- XPO1 (exportin 1)
- CUBN (cubilin)
- ANXA1 (annexin A1)
- EEF2 (eukaryotic translation elongation factor 2)
- HMGA1 (high mobility group AT-hook 1)
- PCBP2 (poly(rC) binding protein 2)
- LMO7 (LIM domain 7)
- SLC38A1 (solute carrier family 38 member 1)
- H1-0 (H1.0 linker histone)
- EIF4B (eukaryotic translation initiation factor 4B)
- RASAL2 (RAS protein activator like 2)
- MDM2 (MDM2 proto-oncogene)
- DLC1 (DLC1 Rho GTPase activating protein)
- TPI1 (triosephosphate isomerase 1)
- SRGAP1 (SLIT-ROBO Rho GTPase activating protein 1)
- TOP2A (DNA topoisomerase II alpha)
- MAP1B (microtubule associated protein 1B)
- SMURF2 (SMAD specific E3 ubiquitin protein ligase 2)
- ANKRD28 (ankyrin repeat domain 28)
- ECT2 (epithelial cell transforming 2)
- NR5A2 (nuclear receptor subfamily 5 group A member 2)
- EGLN1 (egl-9 family hypoxia inducible factor 1)
- TUBB (tubulin beta class I)
- EIF4G1 (eukaryotic translation initiation factor 4 gamma 1)
- SLC38A2 (solute carrier family 38 member 2)
- TUBA1B (tubulin alpha 1b)
- HSPB1 (heat shock protein family B (small) member 1)
- NDUFV2 (NADH:ubiquinone oxidoreductase core subunit V2)
- SYT1 (synaptotagmin 1)
- RAB1A (RAB1A, member RAS oncogene family)
- TM4SF1 (transmembrane 4 L six family member 1)
- AREG (amphiregulin)
- ERRFI1 (ERBB receptor feedback inhibitor 1)
- TMEM41B (transmembrane protein 41B)
- CXADR (CXADR cell adhesion molecule)
- EGR1 (early growth response 1)
- ADGRG6 (adhesion G protein-coupled receptor G6)
- NHSL1 (NHS like 1)
- NF1 (neurofibromin 1)
- ANKRD12 (ankyrin repeat domain 12)
- PCDH7 (protocadherin 7)
- RHOA (ras homolog family member A)
- MGAT4C (MGAT4 family member C)
- KIF5B (kinesin family member 5B)
- PFN1 (profilin 1)
- CCND1 (cyclin D1)
- PTGES3 (prostaglandin E synthase 3)
- DST (dystonin)
- HDLBP (high density lipoprotein binding protein)
- DKK1 (dickkopf Wnt signaling pathway inhibitor 1)
- LOC112694756 (uncharaterized LOC112694756)
- OLR1 (oxidized low density lipoprotein receptor 1)
- DPYD (dihydropyrimidine dehydrogenase)
- UBE2D3 (ubiquitin conjugating enzyme E2 D3)
- WDR43 (WD repeat domain 43)
- CLDN1 (claudin 1)
- YWHAZ (tyrosine 3-monooxygenase/tryptophan 5-monooxygenase activation protein zeta)
- NCAPD2 (non-SMC condensin I complex subunit D2)
- STIL (STIL centriolar assembly protein)
- TXNRD1 (thioredoxin reductase 1)
- SLC2A3 (solute carrier family 2 member 3)
- CARD16 (caspase recruitment domain family member 16)
- CMIP (c-Maf inducing protein)
- PRKDC (protein kinase, DNA-activated, catalytic subunit)
- KPNB1 (karyopherin subunit beta 1)
- VMP1 (vacuole membrane protein 1)
- SRRM2 (serine/arginine repetitive matrix 2)
- ZBTB20 (zinc finger and BTB domain containing 20)
- PABPC1 (poly(A) binding protein cytoplasmic 1)
- CPOX (coproporphyrinogen oxidase)
- ERC1 (ELKS/RAB6-interacting/CAST family member 1)
- BIRC6 (baculoviral IAP repeat containing 6)
- RPL8 (ribosomal protein L8)
- RPLP0 (ribosomal protein lateral stalk subunit P0)
- TBK1 (TANK binding kinase 1)
- UAP1 (UDP-N-acetylglucosamine pyrophosphorylase 1)
- PPP2R2A (protein phosphatase 2 regulatory subunit Balpha)
- MARS1 (methionyl-tRNA synthetase 1)
- RAB7A (RAB7A, member RAS oncogene family)
